Cell-essential genes from a targeted transcription factor screen in NCI-H446
Homo sapiens, BioGRID ORCS

this is not a genome-wide screen; the authors screened a targeted transcription factor domain library in AML versus non-AML cells

Cells: NCI-H446 (Lung Cancer Cell Line)
Setup: Timecourse, 12 Doublings
Phenotype: cell proliferation
Library: CRISPRn Targeted Transcription Factor Domain Library (Vakoc, 2018) (CRISPRn, knockout, Cas9)
Format: Pool, negative selection
Genes scored: 1426
Analysis: Log2 Fold Change (L2FC)
Hit criterion: Score.1 (CRISPR Score (CS)) < -1.5
Study: Tarumoto Y (2018), PMID 29526696

Hits (120):
- MYC (MYC proto-oncogene, bHLH transcription factor): CRISPR Score (CS) -7.63
- POU5F1 (POU class 5 homeobox 1): CRISPR Score (CS) -6.02
- TTF1 (transcription termination factor 1): CRISPR Score (CS) -5.93
- TERF2 (telomeric repeat binding factor 2): CRISPR Score (CS) -5.79
- POU5F1B (POU class 5 homeobox 1B): CRISPR Score (CS) -5.75
- ZNF335 (zinc finger protein 335): CRISPR Score (CS) -4.95
- NFYA (nuclear transcription factor Y subunit alpha): CRISPR Score (CS) -4.85
- FOXD1 (forkhead box D1): CRISPR Score (CS) -4.37
- SRF (serum response factor): CRISPR Score (CS) -4.33
- ATF4 (activating transcription factor 4): CRISPR Score (CS) -4.13
- NRF1 (nuclear respiratory factor 1): CRISPR Score (CS) -4.1
- MAX (MYC associated transcriptional regulator X): CRISPR Score (CS) -4.1
- PRDM12 (PR/SET domain 12): CRISPR Score (CS) -4.02
- E2F3 (E2F transcription factor 3): CRISPR Score (CS) -4.02
- SOX4 (SRY-box transcription factor 4): CRISPR Score (CS) -3.93
- ZBTB11 (zinc finger and BTB domain containing 11): CRISPR Score (CS) -3.9
- NFIB (nuclear factor I B): CRISPR Score (CS) -3.88
- ZNF143 (zinc finger protein 143): CRISPR Score (CS) -3.8
- KLF16 (KLF transcription factor 16): CRISPR Score (CS) -3.62
- SNAPC4 (small nuclear RNA activating complex polypeptide 4): CRISPR Score (CS) -3.54
- CTCF (CCCTC-binding factor): CRISPR Score (CS) -3.54
- INSM1 (INSM transcriptional repressor 1): CRISPR Score (CS) -3.35
- HINFP (histone H4 transcription factor): CRISPR Score (CS) -3.2
- ZNF207 (zinc finger protein 207): CRISPR Score (CS) -3.19
- FOXD4L1 (forkhead box D4 like 1): CRISPR Score (CS) -3.16
- ZPR1 (ZPR1 zinc finger): CRISPR Score (CS) -3.14
- UBTF (upstream binding transcription factor): CRISPR Score (CS) -3.06
- ZNF672 (zinc finger protein 672): CRISPR Score (CS) -3.04
- TSHZ1 (teashirt zinc finger homeobox 1): CRISPR Score (CS) -2.9
- MYOG (myogenin): CRISPR Score (CS) -2.89
- NEUROD1 (neuronal differentiation 1): CRISPR Score (CS) -2.86
- NFYC (nuclear transcription factor Y subunit gamma): CRISPR Score (CS) -2.79
- MNX1 (motor neuron and pancreas homeobox 1): CRISPR Score (CS) -2.79
- ZBTB18 (zinc finger and BTB domain containing 18): CRISPR Score (CS) -2.79
- TERF1 (telomeric repeat binding factor 1): CRISPR Score (CS) -2.78
- FOXD4L5 (forkhead box D4 like 5): CRISPR Score (CS) -2.75
- ZZZ3 (zinc finger ZZ-type containing 3): CRISPR Score (CS) -2.67
- GTF3A (general transcription factor IIIA): CRISPR Score (CS) -2.61
- ZNF48 (zinc finger protein 48): CRISPR Score (CS) -2.61
- YY1 (YY1 transcription factor): CRISPR Score (CS) -2.6
- CDC5L (cell division cycle 5 like): CRISPR Score (CS) -2.59
- ZBTB17 (zinc finger and BTB domain containing 17): CRISPR Score (CS) -2.57
- CEBPZ (CCAAT enhancer binding protein zeta): CRISPR Score (CS) -2.54
- POU2F1 (POU class 2 homeobox 1): CRISPR Score (CS) -2.5
- ZNF503 (zinc finger protein 503): CRISPR Score (CS) -2.43
- HOMEZ (homeobox and leucine zipper encoding): CRISPR Score (CS) -2.42
- HEY2 (hes related family bHLH transcription factor with YRPW motif 2): CRISPR Score (CS) -2.42
- ZNF444 (zinc finger protein 444): CRISPR Score (CS) -2.3
- ZNF407 (zinc finger protein 407): CRISPR Score (CS) -2.28
- FEV (FEV transcription factor, ETS family member): CRISPR Score (CS) -2.27
- MYBL2 (MYB proto-oncogene like 2): CRISPR Score (CS) -2.26
- ZNF774 (zinc finger protein 774): CRISPR Score (CS) -2.22
- THAP10 (THAP domain containing 10): CRISPR Score (CS) -2.18
- ESRRA (estrogen related receptor alpha): CRISPR Score (CS) -2.18
- ZNF284 (zinc finger protein 284): CRISPR Score (CS) -2.18
- KLF1 (KLF transcription factor 1): CRISPR Score (CS) -2.17
- EVX1 (even-skipped homeobox 1): CRISPR Score (CS) -2.15
- TOX4 (TOX high mobility group box family member 4): CRISPR Score (CS) -2.12
- HHEX (hematopoietically expressed homeobox): CRISPR Score (CS) -2.11
- ZNF823 (zinc finger protein 823): CRISPR Score (CS) -2.09
- ZNF296 (zinc finger protein 296): CRISPR Score (CS) -2.08
- HOXD10 (homeobox D10): CRISPR Score (CS) -2.08
- ZNF692 (zinc finger protein 692): CRISPR Score (CS) -2.08
- THAP1 (THAP domain containing 1): CRISPR Score (CS) -2.06
- PIAS4 (protein inhibitor of activated STAT 4): CRISPR Score (CS) -2.05
- ASCL2 (achaete-scute family bHLH transcription factor 2): CRISPR Score (CS) -2
- MAF (MAF bZIP transcription factor): CRISPR Score (CS) -1.99
- HLF (HLF transcription factor, PAR bZIP family member): CRISPR Score (CS) -1.98
- DNAJC2 (DnaJ heat shock protein family (Hsp40) member C2): CRISPR Score (CS) -1.96
- HOXB5 (homeobox B5): CRISPR Score (CS) -1.93
- ZSCAN23 (zinc finger and SCAN domain containing 23): CRISPR Score (CS) -1.92
- ZNF764 (zinc finger protein 764): CRISPR Score (CS) -1.9
- SOX9 (SRY-box transcription factor 9): CRISPR Score (CS) -1.89
- HNF1A (HNF1 homeobox A): CRISPR Score (CS) -1.89
- MTF1 (metal regulatory transcription factor 1): CRISPR Score (CS) -1.89
- KLF3 (KLF transcription factor 3): CRISPR Score (CS) -1.87
- YBX1 (Y-box binding protein 1): CRISPR Score (CS) -1.87
- SALL2 (spalt like transcription factor 2): CRISPR Score (CS) -1.86
- ETV3 (ETS variant transcription factor 3): CRISPR Score (CS) -1.85
- TFDP2 (transcription factor Dp-2): CRISPR Score (CS) -1.84
- SOX8 (SRY-box transcription factor 8): CRISPR Score (CS) -1.83
- HOXD9 (homeobox D9): CRISPR Score (CS) -1.82
- ZNF689 (zinc finger protein 689): CRISPR Score (CS) -1.82
- FOXL2 (forkhead box L2): CRISPR Score (CS) -1.81
- ZNF814 (zinc finger protein 814): CRISPR Score (CS) -1.81
- HES5 (hes family bHLH transcription factor 5): CRISPR Score (CS) -1.8
- CAMTA1 (calmodulin binding transcription activator 1): CRISPR Score (CS) -1.79
- GLIS1 (GLIS family zinc finger 1): CRISPR Score (CS) -1.75
- LIN28A (lin-28 RNA binding posttranscriptional regulator A): CRISPR Score (CS) -1.75
- TBX21 (T-box transcription factor 21): CRISPR Score (CS) -1.74
- SETDB1 (SET domain bifurcated histone lysine methyltransferase 1): CRISPR Score (CS) -1.74
- SSRP1 (structure specific recognition protein 1): CRISPR Score (CS) -1.73
- ZSCAN5A (zinc finger and SCAN domain containing 5A): CRISPR Score (CS) -1.71
- ID3 (inhibitor of DNA binding 3): CRISPR Score (CS) -1.71
- ZNF660 (zinc finger protein 660): CRISPR Score (CS) -1.69
- NEUROG3 (neurogenin 3): CRISPR Score (CS) -1.68
- EMX2 (empty spiracles homeobox 2): CRISPR Score (CS) -1.68
- ZNF425 (zinc finger protein 425): CRISPR Score (CS) -1.68
- CRX (cone-rod homeobox): CRISPR Score (CS) -1.67
- ZNF333 (zinc finger protein 333): CRISPR Score (CS) -1.65
- FOXD4L6 (forkhead box D4 like 6): CRISPR Score (CS) -1.65
- ARID2 (AT-rich interaction domain 2): CRISPR Score (CS) -1.65
- ELF2 (E74 like ETS transcription factor 2): CRISPR Score (CS) -1.65
- TCF7L2 (transcription factor 7 like 2): CRISPR Score (CS) -1.64
- ZNF783 (zinc finger protein 783): CRISPR Score (CS) -1.64
- NFE2L1 (NFE2 like bZIP transcription factor 1): CRISPR Score (CS) -1.61
- MEF2B (myocyte enhancer factor 2B): CRISPR Score (CS) -1.58
- ZNF784 (zinc finger protein 784): CRISPR Score (CS) -1.57
- ZSCAN1 (zinc finger and SCAN domain containing 1): CRISPR Score (CS) -1.56
- MYRF (myelin regulatory factor): CRISPR Score (CS) -1.55
- LHX5 (LIM homeobox 5): CRISPR Score (CS) -1.55
- ATF1 (activating transcription factor 1): CRISPR Score (CS) -1.55
- ZNF329 (zinc finger protein 329): CRISPR Score (CS) -1.54
- FOXM1 (forkhead box M1): CRISPR Score (CS) -1.54
- ATOH8 (atonal bHLH transcription factor 8): CRISPR Score (CS) -1.53
- DMRTB1 (DMRT like family B with proline rich C-terminal 1): CRISPR Score (CS) -1.53
- ZFP69B (ZFP69 zinc finger protein B): CRISPR Score (CS) -1.53
- NFYB (nuclear transcription factor Y subunit beta): CRISPR Score (CS) -1.52
- SP3 (Sp3 transcription factor): CRISPR Score (CS) -1.5
- HOXD4 (homeobox D4): CRISPR Score (CS) -1.5
